Gene set: CPC017 HEPG2 6H-clemastine fumarate-10.0
Species: Homo sapiens
Database: Enrichr library LINCS L1000 Chem Pert
Set type: genes differentially expressed after treatment with a drug or compound
Resource: https://clue.io/

Up-regulated or higher (77):
AAK1, ADH5, ALDH7A1, ANXA2P2, APMAP, APOOL, ARHGAP28, ARID4A, ATN1, ATRX, BATF, BRD3OS, CA12, CBFA2T2, CDC14B, CDC42EP1, CDH3, CDHR1, CFAP68, CHRDL1, CIZ1, CLPX, CLTA, CUL4B, DLGAP1,
DLGAP4, DNTTIP2, DR1, DSG2, ENPP1, EP400, EPS8, ERC2-IT1, ERLIN1, FBXO11, FPGS, GBE1, GNB5, GOLGA2, HADHA, HDGFL3, HLA-DRA, HUS1, IDH2, ITGB3, KARS1, LOC100507009, MARS1, MBD3, MMP1,
MOG, MTCL1, MYDGF, NAXD, NPBWR2, NR2F6, NRXN3, NUDT21, P2RY13, PMP22, PMPCA, PNLIPRP2, PTPRC, PWP1, RARB, SASH3, SCYL3, ST3GAL6, STX1A, TAPBPL, TOX4, TPI1, UCP3, ZDHHC11, ZKSCAN5,
ZNF862, ZWINT

Down-regulated or lower (34):
- ABCG1 (ATP binding cassette subfamily G member 1)
- ACAD8 (acyl-CoA dehydrogenase family member 8)
- ACOT9 (acyl-CoA thioesterase 9)
- ACTL7A (actin like 7A)
- AP1S1 (adaptor related protein complex 1 subunit sigma 1)
- ARHGEF2 (Rho/Rac guanine nucleotide exchange factor 2)
- ATP6V0C (ATPase H+ transporting V0 subunit c)
- BCLAF1 (BCL2 associated transcription factor 1)
- BGN (biglycan)
- CACNA1I (calcium voltage-gated channel subunit alpha1 I)
- CACNB1 (calcium voltage-gated channel auxiliary subunit beta 1)
- CAPG (capping actin protein, gelsolin like)
- CARMIL1 (capping protein regulator and myosin 1 linker 1)
- CASKIN2 (CASK interacting protein 2)
- CDK1 (cyclin dependent kinase 1)
- CHRNA4 (cholinergic receptor nicotinic alpha 4 subunit)
- ENDOU (endonuclease, poly(U) specific)
- EXT2 (exostosin glycosyltransferase 2)
- FEV (FEV transcription factor, ETS family member)
- FUS (FUS DNA/RNA binding protein)
- GJB5 (gap junction protein beta 5)
- HDC (histidine decarboxylase)
- KRT10 (keratin 10)
- LHCGR (luteinizing hormone/choriogonadotropin receptor)
- LHFPL6 (LHFPL tetraspan subfamily member 6)
- NTRK2 (neurotrophic receptor tyrosine kinase 2)
- PIGB (phosphatidylinositol glycan anchor biosynthesis class B)
- PPP2R5B (protein phosphatase 2 regulatory subunit B'beta)
- PPP2R5D (protein phosphatase 2 regulatory subunit B'delta)
- PTPRO (protein tyrosine phosphatase receptor type O)
- RAB11FIP2 (RAB11 family interacting protein 2)
- SUB1 (SUB1 regulator of transcription)
- TMEM109 (transmembrane protein 109)
- WASHC3 (WASH complex subunit 3)
